GSE155031 6 V 4 DEXTRAN HUMAN
Homo sapiens, Enrichr library RummaGEO DrugPerturbations 2025

Study: GSE155031
Set type: genes differentially expressed after treatment with a drug or compound
Resource: https://rummageo.com/

Up-regulated or higher (134):
ABHD2, DEPTOR, SLC39A10, DUSP4, SLC25A20, BDNF, TEDDM1, NHSL2, CMBL, MANSC1, PAG1, MANBA, TIGAR, PXMP4, FAN1, ADARB2, MLKL, SPATA18, ARHGEF28, SLC2A9, AP3S2, CLIC6, UBE4B, OMA1, MTUS1,
STC2, UGT2B15, LMO7, ARRDC5, TMT1A, MAP2K5, UBFD1, RARB, COX15, RAB29, RAG1, CNNM2, PRKCSH, FAM13C, ASCL1, RAPGEF4, MCC, BTN3A2, TRIM25, NEK9, UBASH3B, OCM, PTCHD4, SPOP, TBC1D5,
HSD17B6, ENTREP1, GDPD1, RAB27B, IFIT1, MAP7, TBX4, PMP22, BTG2, KCNN3, CARD8, SLC35D3, TAS2R3, HYKK, PRUNE1, PKP2, TESMIN, POLH, VIPAS39, ZKSCAN5, PCCA, DDX25, AMOT, PALMD, RBMS2,
LRRTM2, KCNB1, CD200R1L, MITF, CEACAM5, EHHADH, STN1, EDA2R, BRS3, ATP2B4, ACOT13, C13orf42, CLASP1, NIPAL3, UTS2, OTUB2, ALDH6A1, SULT1C4, BTN3A3, PDE4DIP, BMP7, SYNE1, KCNJ14, OR56B2, CYP4A11,
LDLRAD4, MYORG, NDRG3, BACE1, AMIGO1, ZIC4, ZNF404, RXFP1, DIS3L, PNKD, SLC12A6, TMEM169, POU2AF3, NRSN1, PCYOX1L, HRK, LGALS12, ADAMTS6, YY2, TTF2, MPP2, TNFRSF10B, CYP2J2, NYAP2, FGGY,
BUB1B-PAK6, SIGLEC5, ZSCAN20, UVSSA, FGF1, BTN3A1, NBPF20, LTAP1, TM7SF3

Down-regulated or lower (112):
SGMS2, CTDSPL, STPG3, TLNRD1, C1orf146, CBLN2, SMYD3, GBP4, ARMCX5, RD3, COLEC12, ADNP2, HOXA13, LGI4, CDCA7, FKBP5, COL1A2, GGACT, ELAC1, SOWAHA, POU3F3, ATP1B2, CTPS1, NSUN2, SH2B3,
BACH2, KLF2, ELL2, FDFT1, PSTPIP2, USP32, SHISA2, WNT7B, PTPRE, NHS, MAP4K4, MB21D2, TPM1, CCND1, CHRM5, CSRNP2, RBM28, CNOT9, MYO16, COQ10A, REPS1, LCNL1, DBX2, PXDC1, BFSP2,
ZNF792, PRTFDC1, SIRPG, C1QTNF9, CTNNA3, CHSY1, SYNJ2, ARHGAP21, CDH2, NHSL1, TIMM23B, SNRPA1, JAK1, HBEGF, TRIB2, ADAM12, CLVS2, KLF6, PCDH10, FAM89A, SUMO2, SUSD5, LONRF2, DNAJC5, SLC34A2,
ANOS1, ZNF473, SSH2, JUND, RBM47, STK24, DDX42, SH2D4A, GAREM1, RBM3, CNBP, TENT5A, RASSF3, SERPINB8, LANCL2, CENPN, TMEM87B, COPRS, CCNO, ATXN7, SGK1, SAMD4A, SRSF5, PDE10A, FGF6,
TMOD1, BMP2, IPCEF1, ORC6, SPRED2, SCG2, NUMB, ANO3, SMARCE1, ZBTB2, KLHDC8A, BEX2
